# BRD-K10893370

Organism: Homo sapiens
Source: Harmonizome dataset LINCS L1000 CMAP Chemical Perturbation Consensus Signatures
Set type: small molecule perturbation
Association: gene-small molecule associations by differential expression of gene following small molecule perturbation
Measurement: gene expression by L1000 assay

Increased expression (238):
BCLAF1, MDN1, NUP62, RBM25, OBSL1, SUPT16H, WDR59, GSE1, HSP90B2P, PLXNA1, USP10, TSC2, PPP2R1B, SGSM2, CTPS1, CBX5, STEAP3, SETD1B, TROAP, MAP3K4, KLHL3, CFTR, MYH4, ITGB5, DHX16,
TMEM120B, PIP4K2B, PRCC, FAM193B, NISCH, STK25, KRTAP5-9, MECP2, CENPT, MEN1, RFX7, SIN3B, C2orf68, ARID1A, PGS1, DDX41, NF1, PIAS3, METTL13, SF3B4, RANBP2, ACIN1, PRR14L, BACE1, PLCB4,
PSRC1, SH2D2A, CAD, EHMT2, LPO, MAPK1IP1L, CRMP1, CHERP, SON, SPG7, TBC1D2B, AUTS2, PNPLA6, TERF1, PNISR, NUP153, HNRNPA2B1, UBTF, LRP5, TGFB1, UPF1, DCAF15, RASA1, CBX1, PWP2,
AMT, CPSF7, COL7A1, NPLOC4, PSMB5, RAD54L2, TYK2, SLC22A3, KIAA1549L, MPRIP, IMMT, FAM131B, RBM26, ADD2, YLPM1, SH2B1, CLK2, ZNF587, SNHG3, SMR3A, PTDSS1, RAF1, DENND4B, VAC14, STX16,
CKAP5, ARHGAP11A, KDM1A, HNRNPH3, IGSF3, STARD7, ZMYM3, MAP3K5, OXTR, ANP32E, DPP3, NSUN5, IFNA2, XPO1, PSME3, FBXW2, PIDD1, SERBP1, ARHGEF10L, SH2D4A, ESPL1, ZBED5, ZCCHC14, HNRNPM, STX6,
FASTKD1, KMT2B, DHX38, RBFOX2, MAN2C1, TBCD, CBR1, MSH6, SART1, TPX2, TNIP3, TMEM177, CSAD, MAP3K9, METTL17, DDX17, COL1A1, MIEF1, SNHG14, FOXI1, PKD1, LTBP2, BUB1B, SEPTIN11, COL5A1,
NEMF, TET3, OTUD4, ZNF638, ZYX, ARHGEF11, PRRC2A, EFNA5, BMP1, FEZF2, TGOLN2, CCNL2, SRRM1, POU5F1P3, IKZF2, NRXN3, ITSN1, MAP3K11, HABP2, RHBDF1, API5, KANK2, FBXO41, SLC29A2, POLDIP3,
CEP68, EDC4, FOXL2, RPLP0, SETD4, CHST3, FOCAD, AREL1, CBS, SMARCA4, MED12, AFAP1, BAG6, PIK3R2, PNN, DNMT1, PKM, EIF4G2, CNOT6, LUC7L3, CDC42BPB, POLA2, SHROOM2, RAD54B, REC8,
SF3B2, ILF3, PLXNB2, DNMT3B, PARP1, DEAF1, LRP1, SENP3, ASPHD1, GRB14, GMIP, ENG, DKC1, PGAP1, RDH16, WDR77, ANP32A, WIZ, SUOX, PASK, METTL16, PLK1, NIN, CAND2, GEMIN4,
USP22, NEK9, GSPT2, TASOR, EPB41L5, KLHL12, PAXBP1, TWIST1, UNC119B, RBM4B, FOXM1, NSUN5P1, WDR3

Decreased expression (145):
ATF3, SAT1, RAB32, MANF, NR4A3, MAFF, FOS, PTN, PRR34, RFC2, DDOST, DNAJC1, GTF3A, CD55, IL1B, ZMAT5, CETN2, SDF2L1, CFAP70, UQCR11, RHOB, IL33R, RGS2, COX7A2L, HRH2,
ANKRD1, HS1BP3, ZNF593, VAMP8, AVPI1, LYL1, UPP1, ATOX1, PPP1R15A, ZNF91, FIS1, SPINK4, SNRPD2, IGSF1, CNPPD1, SEC61B, ISG20, PRUNE2, HSD17B7, HERPUD1, FCER1G, CHRNB1, DAP3, WIPI1, PALLD,
HSPA1L, BBOX1, TSC22D3, RTF2, PARN, PDIA2, LYZ, SLC35D2, HEXB, AIF1, COX6A1, CDKN2D, RND1, PDE4D, TYROBP, SSR4, GMFG, NRXN1, VPS11, HABP4, RABAC1, GEM, GLA, OARD1, EPM2A,
ZNF430, ARPC3, ENOX1, LIPF, CSF2, DYRK3, MCAM, AFF2, GLRX2, PHYHIP, HBP1, AGA, LAX1, SNCA, HBEGF, PGF, BAG1, THAP3, GEMIN7, YPEL1, PCP4, GPM6B, CHIC2, NEURL1, SSR2,
ZCWPW1, CASP4, TESC, CHPT1, AMOT, KCNE4, WASHC3, CCDC69, H1-0, DES, GADD45B, CREM, SIK1, TPT1, USP20, ARHGAP15, ATP6V1G1, FABP3, REG1A, HLA-A, GPD1L, LZTFL1, ATP6V1D, PNP, FAIM2,
IDI1, S100P, TUBD1, PRKACG, NR4A1, EIF1, RPL26, LAMP5, NEU1, SERF2, AGAP2, ODR4, LDHC, BAMBI, CCNG2, METRN, TMED3, FLT1, TRIP4, UPK3A
